Organism: Homo sapiens
Source: Harmonizome dataset CMAP Signatures of Differentially Expressed Genes for Small Molecules
Set type: small molecule perturbation
Association: gene-small molecule associations by differential expression of gene following small molecule perturbation
Measurement: gene expression by microarray

Increased expression (100):
- DOK4 (docking protein 4)
- TAF15 (TATA-box binding protein associated factor 15)
- TNIK (TRAF2 and NCK interacting kinase)
- GAL3ST4 (galactose-3-O-sulfotransferase 4)
- RBFOX2 (RNA binding fox-1 homolog 2)
- COBLL1 (cordon-bleu WH2 repeat protein like 1)
- RNF8 (ring finger protein 8)
- KLF4 (KLF transcription factor 4)
- ADAP2 (ArfGAP with dual PH domains 2)
- PAOX (polyamine oxidase)
- LDB2 (LIM domain binding 2)
- PHC3 (polyhomeotic homolog 3)
- CTSZ (cathepsin Z)
- LILRB3 (leukocyte immunoglobulin like receptor B3)
- UBE2I (ubiquitin conjugating enzyme E2 I)
- ZC2HC1C (zinc finger C2HC-type containing 1C)
- SAFB (scaffold attachment factor B)
- GPATCH4 (G-patch domain containing 4 (gene/pseudogene))
- TNKS (tankyrase)
- CAMK4 (calcium/calmodulin dependent protein kinase IV)
- PITX2 (paired like homeodomain 2)
- BTG2 (BTG anti-proliferation factor 2)
- IQGAP2 (IQ motif containing GTPase activating protein 2)
- EPHA5 (EPH receptor A5)
- MIER2 (MIER family member 2)
- HHAT (hedgehog acyltransferase)
- EMC3 (ER membrane protein complex subunit 3)
- PTBP3 (polypyrimidine tract binding protein 3)
- FRMD1 (FERM domain containing 1)
- GADD45B (growth arrest and DNA damage inducible beta)
- RAB14 (RAB14, member RAS oncogene family)
- RB1 (RB transcriptional corepressor 1)
- SLC6A13 (solute carrier family 6 member 13)
- CNTNAP2 (contactin associated protein 2)
- MAGEC3 (MAGE family member C3)
- MFAP3L (microfibril associated protein 3 like)
- SERPINB3 (serpin family B member 3)
- PPP4R4 (protein phosphatase 4 regulatory subunit 4)
- C1QTNF3 (C1q and TNF related 3)
- TMEM63A (transmembrane protein 63A)
- SLCO5A1 (solute carrier organic anion transporter family member 5A1)
- GPR21 (G protein-coupled receptor 21)
- PKP4 (plakophilin 4)
- PLA2G7 (phospholipase A2 group VII)
- KIF24 (kinesin family member 24)
- SARM1 (sterile alpha and TIR motif containing 1)
- GLRA2 (glycine receptor alpha 2)
- PHF14 (PHD finger protein 14)
- MAPK10 (mitogen-activated protein kinase 10)
- CIITA (class II major histocompatibility complex transactivator)
- TSC22D2 (TSC22 domain family member 2)
- NOP14-AS1 (NOP14 antisense RNA 1)
- DHRS12 (dehydrogenase/reductase 12)
- CASQ2 (calsequestrin 2)
- KCND3 (potassium voltage-gated channel subfamily D member 3)
- MAGI2 (membrane associated guanylate kinase, WW and PDZ domain containing 2)
- LRCH4 (leucine rich repeats and calponin homology domain containing 4)
- MST1L (macrophage stimulating 1 like (pseudogene))
- ARHGAP28 (Rho GTPase activating protein 28)
- NTN1 (netrin 1)
- PMS2P3 (PMS1 homolog 2, mismatch repair system component pseudogene 3)
- SRF (serum response factor)
- GADD45GIP1 (GADD45G interacting protein 1)
- NFATC3 (nuclear factor of activated T cells 3)
- OSGIN1 (oxidative stress induced growth inhibitor 1)
- CCDC7 (coiled-coil domain containing 7)
- BTBD18 (BTB domain containing 18)
- CAMSAP1 (calmodulin regulated spectrin associated protein 1)
- ITGA4 (integrin subunit alpha 4)
- EEF1D (eukaryotic translation elongation factor 1 delta)
- CHRNB3 (cholinergic receptor nicotinic beta 3 subunit)
- SMAD4 (SMAD family member 4)
- LMNB1 (lamin B1)
- ZNF214 (zinc finger protein 214)
- SWAP70 (switching B cell complex subunit SWAP70)
- RASGRP2 (RAS guanyl releasing protein 2)
- LAT2 (linker for activation of T cells family member 2)
- MLX (MAX dimerization protein MLX)
- ZFP64 (ZFP64 zinc finger protein)
- MME (membrane metalloendopeptidase)
- FBXO11 (F-box protein 11)
- RPS14 (ribosomal protein S14)
- RAPGEF4 (Rap guanine nucleotide exchange factor 4)
- CLSTN3 (calsyntenin 3)
- SSTR4 (somatostatin receptor 4)
- VPS9D1 (VPS9 domain containing 1)
- SEC14L4 (SEC14 like lipid binding 4)
- SLC7A8 (solute carrier family 7 member 8)
- NTNG1 (netrin G1)
- CEBPD (CCAAT enhancer binding protein delta)
- RNF32 (ring finger protein 32)
- FABP7 (fatty acid binding protein 7)
- DHRS7 (dehydrogenase/reductase 7)
- GPM6B (glycoprotein M6B)
- FLT1 (fms related receptor tyrosine kinase 1)
- CTDSPL (CTD small phosphatase like)
- CREBZF (CREB/ATF bZIP transcription factor)
- HDGFL3 (HDGF like 3)
- CLCN6 (Cl-/H+ antiporter 6)
- CYSLTR1 (cysteinyl leukotriene receptor 1)

Decreased expression (98):
ADGRB2, ALOX12, ALPK1, APOL6, ATAT1, C22orf46P, CBX8, CCDC198, CCL2, CD70, CDON, CES3, CLCA1, CLDN1, CNGB3, CORO1A, CPNE7, CPSF7, CSGALNACT1, CXCR2, EGLN3, ENTPD5, FGF23, FKBP8, FLT4,
FRMPD1, FRS3, GABRA2, GABRP, GLS2, GRM4, H2BC15, HAMP, HERC3, HPR, IL36RN, IRF2BP1, KANSL3, KIAA0319L, KIF13B, KLF13, KRT8P12, LAX1, LIME1, LIMS2, LINC00597, LLPH, LOC100287590, LY6D, MFGE8,
MRPS18C, MTSS2, MYL9, MYO15A, NAALAD2, NALF1, NTSR1, ODF2, OSBP2, PAQR6, PDE6C, PDE8B, PIK3R2, PKD1L1-AS1, PLBD1, PLEKHG6, PODNL1, POM121, PPDPF, PRM2, PRSS53, RAPGEFL1, RAPSN, RIBC2, RNF39,
SDC3, SLC44A1, SLC9A2, SLCO1B1, SOX12, STAG3L1, STARD5, STEAP4, TBKBP1, TESPA1, TEX15, TIGD6, TINAGL1, TLN1, TNFSF12, TNS2, TSNAXIP1, TUT1, USP20, WDR25, WNT1, XAB2, ZYX

Set: amprolium-4241
